Organism: Rattus norvegicus
Source: Enrichr library DrugMatrix
Set type: genes differentially expressed in rat or human cells and tissues after a compound
Resource: https://ntp.niehs.nih.gov/drugmatrix/

Up-regulated or higher (316):
Abcc2, Abcf1, Abhd17c, Acly, Acss2, Acta2, Acy1, Adh1c, Adora3, Adprs, Aifm1, Aldoc, Anapc11, Aox1, Ap1ar, Apoa5, Apoc1, Arl8a, Armc10, Armcx3, Asah1, Asns, Atf3, Atg101, Atp5f1d,
Atp5mc1, Atp5mc2, Atp6ap2, Atp6v0b, Atp6v1a, Atp6v1c1, Atp6v1f, Azgp1, Banf1, Bcas2, Bloc1s2, Bri3, Btf3, Btg2, Bzw1, C1qbp, Capn15, Casp4, Casp7, Cavin3, Cc2d1b, Ccn2, Ccng1, Cd63, Cdc50a,
Chac1, Chchd4, Churc1, Cisd1, Cnn3, Cnppd1, Coa5, Commd6, Comtd1, Cope, Cox5a, Cp, Cstb, Cth, Ctsd, Ctsl, Cuta, Cyb5a, Cyp1a1, Cyp1a2, Cyp51, Dcun1d5, Ddx50, Degs1, Dennd5a,
Dgat2, Dnajb9, Dnajc3, Dnase2b, Dot1l, Dpp7, Dsp, Dstn, Dus1l, Dynll2, Ebp, Eef1b2, Eef1e1, Eef1g, Eif2s2, Eif3g, Eif4ebp1, Eif5, Esam, Etf1, Fads1, Fads3, Farsb, Fasn, Fbxo7,
Fcf1, Fkbp1a, G0s2, G6pd, Gabarap, Gadd45a, Gars1, Gipc2, Glmp, Glod5, Gpnmb, Grhpr, Grn, Grpel1, Gsta2, Gsta3, Gstp1, Gtpbp2, Hadhb, Hbs1l, Hcfc1r1, Herpud1, Higd2a, Hmga2, Hmgcs1,
Hmox1, Hprt1, Hsd3b7, Hspa5, Hspb8, Iars1, Idi1, Ifrd1, Inhbe, Ipo4, Itpa, Jpt2, Jup, Kcna2, Lamp1, Lamtor1, Lamtor3, Lars1, Lcn2, Ldha, Lgals3, Lss, Ltap1, Mag, Maml3,
Manba, Manf, Map2k1, Mapk6, Mat1a, Mecp2, Mgmt, Mogs, Mrpl17, Mrpl28, Mrpl52, Mrps18b, Mrps5, Mrto4, Msmo1, Mthfd2, Mtor, Mvd, Mvk, Myadm, Myh9, Ndrg1, Nlgn2, Nme6, Npc2,
Npm1, Nsdhl, Ntmt1, Nudt18, Nupr1, Odc1, Optn, Orm1, Osbp, P4hb, Pawr, Pcsk7, Pdcd6, Pdia4, Pdrg1, Pelo, Perp, Pfdn2, Pgap6, Pgk1, Pgls, Pitpnb, Plat, Plin3, Plk2,
Plpp5, Pmm2, Pmvk, Pole4, Polr2i, Popdc2, Ppa1, Ppif, Ppm1a, Ppp2ca, Ppp2r1b, Prph, Psat1, Psmd13, Psmd2, Psmd3, Psph, Pttg1ip, Rab24, Rab5if, Rack1, Ran, Reep6, Rexo2, RGD1561181,
RGD1565157, Rnf10, Rnh1, Rpl12, Rpl23, Rpl32, Rpl39, Rpl6, Rps10, Rps15, Rps17, Rps20, Rps3a, Rps5, Rps6, Rraga, Rsad2, Samm50, Sars1, Sc5d, Scarb1, Sdf2l1, Sdhb, Sec22b, Secisbp2l,
Serp1, Siae, Sigmar1, Skap2, Slc17a5, Slc25a3, Slc2a1, Slc38a2, Slc39a10, Slc3a2, Slc48a1, Slc7a5, Slpi, Smad5, Spcs3, Spns1, Srm, Srsf5, Steap3, Stk10, Stmn1, Sumo3, Tceal9, Tecpr1, Thada,
Timcc, Timm10, Timm13, Timm23, Timm8a1, Tmbim6, Tmed10, Tmed2, Tmem126a, Tmem147, Tmem254, Tmem256, Tmem38b, Tnfrsf12a, Tpp1, Tprg1l, Tpt1, Trappc2l, Tsx, Tuba1b, Tubb5, Txn1, Txndc12, Uap1l1, Ube2f,
Ubl4a, Ufsp2, UGT1A6, Use1, Uso1, Vdac2, Vegfb, Vps25, Vps29, Wars1, Wdr12, Yae1, Yars1, Ybx3, Ywhag, Zfp655

Down-regulated or lower (284):
Abcb11, Abhd2, Acaa2, Acadl, Acadvl, Acsl4, Adtrp, Auh, Agrn, Ak3, Akr1a1, Akr1c14, Akr7a3, Alad, Alb, Alcam, Aldh3a2, Aldh6a1, Ankrd13c, Anp32a, Apcs, Apoa1, Apoa2, Apoe, Arf4,
Arl6ip5, Asgr1, Atosb, Atp5f1a, Atp5mf, Avpr1a, Bkgd, Bmp1, Bnip3l, Bsg, C13h1orf115, C2, C4bpb, C9, Ca3, Calm3, Carhsp1, Ccl2, Ccni, Ccnt2, Cd74, Cdh1, Cdh17, Cdv3l1, Cfl1,
Cideb, Cldnd1, Cnp, Comt, Copb2, Cops9, Cox7b, Cpb2, Cr1l, Crym, Csrp1, Ctnnal1, Cxcl1, Cxcl11, Cxcl16, Cxcl9, Cxxc5, Cyp26b1, Cyp2c22, Cyp2c6, Cyp3a18, Dab2ip, Ddx24, Decr1, Depp1,
Diaph1, Dlc1, Dnpep, Dram2, Dusp3, Dync1i2, Dync1li2, Dynll1, Ebpl, Echdc2, Enpp3, Ephx1, F10, F5, Fabp1, Fabp7, Fam162a, Flna, Fmo5, Frk, Fth1, Gamt, Gbe1, Gclc, Gclm,
Gda, Glyatl2, Gpx3, Gstm1, Gstt3, Hadh, Hao2, Havcr1, Hdhd5, Hmgn1, Hnrnpa1, Hnrnpm, Hp, Hrg, Hsd17b6, HSD3B, Hspe1, Id3, Immt, Itih3, Itm2c, Kank1, Kdelr1, Kifap3, Pnp,
Kmt5a, Lamp2, Lamtor2, Lcat, Ldhal1, Lhfpl6, LOC100125365, LOC100910973, LOC120101643, LOC685548, Lsr, Mal2, Map3k12, Mfge8, Mfn2, Mgat1, Mgst1, Mpc1, Mpnd, Mrfap1, Mrpl16, Mrps12, Msl3, Mxd4, Ndufa5,
Ndufb7, Nfe2l2, Nfib, Ninj1, Nipsnap3a, Nit1, Nme3, Nr0b2, Nrep, Nt5e, Odf2, Osbpl9, Osgin1, Oxa1l, Pah, Paics, Palm2akap2, Park7, Pcbp1, Pck1, Pdlim1, Pdlim5, Pgam1, Pgrmc1, Phlda3,
Pigr, Pkdcc, Plbd2, Plpp2, Pon1, Ppfibp1, Prdx1, Prr13, Psma2, Psma4, Psma5, Psma6, Psmb10, Psme1, Psme2, Psme4, Ptgr1, Pts, Pyroxd2, Rac1, Rarres2, Rbbp7, Rbp1, Reln, Retsat,
RGD1564906, Rhoa, Rhoc, Rnase4, Rnls, Rps11, Rps19, Rpsa, Rrp7a, S100a10, S100a13, S100a16, Sec11a, Selenbp1, Selenof, Selenop, Serpina10, Serpina3c, Serpina3n, Serpinb9, Serping1, Sertad2, Sh3bgr, Slc22a1, Slc22a18,
Slc40a1, Slc4a4, Snrpel1, Snw1, Sod1, Son, Sox4, Sparc, Spp2, Sptbn1, Sqor, Srd5a1, Srrm2, St3gal6, Stap2, Stard10, Sult1a1, Swi5, Tagln, Tagln2, Tardbp, Tbca, Tcea3, Tcp1, Tes,
Tgm2, Tjp2, Tm4sf4, Tmed9, Tmem176a, Tmem183a, Tnfaip1, Tpd52l2, Tram1, Trap1, Trappc13, Trim28, Tsc22d4, Tsen34, Tspan3, Ttc19, Ttn, Ubl3, Ugdh, Ugp2, Ugt2b15, Uqcrh, Urah, Urod, Vdac3,
Vmp1, Vtn, Wbp1l, Wdr1, Wsb2, Yme1l1, Zbtb7a, Zfand6, Zfp36l1

Set: Paroxetine-30 uM in DMSO-Rat-Primary rat hepatocytes-0.67d
